LJP005 HA1E 24H-GSK-1059615-3.33
Homo sapiens, Enrichr library LINCS L1000 Chem Pert

Set type: genes differentially expressed after treatment with a drug or compound
Resource: https://clue.io/

Up-regulated or higher (71):
- LETMD1 (LETM1 domain containing 1)
- SERPINF1 (serpin family F member 1)
- CXADR (CXADR cell adhesion molecule)
- POSTN (periostin)
- CTBP1 (C-terminal binding protein 1)
- HES1 (hes family bHLH transcription factor 1)
- TM4SF4 (transmembrane 4 L six family member 4)
- HDAC6 (histone deacetylase 6)
- GUSB (glucuronidase beta)
- GLUL (glutamate-ammonia ligase)
- TMSB15A (thymosin beta 15A)
- EGR1 (early growth response 1)
- FAP (fibroblast activation protein alpha)
- TYROBP (transmembrane immune signaling adaptor TYROBP)
- ADCY1 (adenylate cyclase 1)
- DUSP6 (dual specificity phosphatase 6)
- COL3A1 (collagen type III alpha 1 chain)
- CP (ceruloplasmin)
- GDI1 (GDP dissociation inhibitor 1)
- PARP6 (poly(ADP-ribose) polymerase family member 6)
- MZT2A (mitotic spindle organizing protein 2A)
- NPIPA1 (nuclear pore complex interacting protein family member A1)
- HSD17B11 (hydroxysteroid 17-beta dehydrogenase 11)
- CAMLG (calcium modulating ligand)
- P4HTM (prolyl 4-hydroxylase, transmembrane)
- SLC6A15 (solute carrier family 6 member 15)
- MPDZ (multiple PDZ domain crumbs cell polarity complex component)
- CD44 (CD44 molecule (IN blood group))
- AMIGO2 (adhesion molecule with Ig like domain 2)
- ACTA2 (actin alpha 2, smooth muscle)
- SLC35G2 (solute carrier family 35 member G2)
- LGALS3 (galectin 3)
- PLSCR4 (phospholipid scramblase 4)
- CAMK2N1 (calcium/calmodulin dependent protein kinase II inhibitor 1)
- ANXA1 (annexin A1)
- DDB2 (damage specific DNA binding protein 2)
- GPR37 (G protein-coupled receptor 37)
- LDLRAD4 (low density lipoprotein receptor class A domain containing 4)
- ITGB4 (integrin subunit beta 4)
- SLC75A1 (solute carrier family 75 member 1)
- VNN1 (vanin 1)
- CDK5RAP3 (CDK5 regulatory subunit associated protein 3)
- CHI3L1 (chitinase 3 like 1)
- CDKN1A (cyclin dependent kinase inhibitor 1A)
- DUSP4 (dual specificity phosphatase 4)
- EZH1 (enhancer of zeste 1 polycomb repressive complex 2 subunit)
- RGS17 (regulator of G protein signaling 17)
- CHN1 (chimerin 1)
- ATP9A (ATPase phospholipid transporting 9A)
- NOP53 (NOP53 ribosome biogenesis factor)
- STX1A (syntaxin 1A)
- KYNU (kynureninase)
- C14orf132 (chromosome 14 open reading frame 132)
- SYT1 (synaptotagmin 1)
- CEACAM6 (CEA cell adhesion molecule 6)
- SLC35E2B (solute carrier family 35 member E2B)
- SOX4 (SRY-box transcription factor 4)
- CLEC2B (C-type lectin domain family 2 member B)
- A2M (alpha-2-macroglobulin)
- CD99 (CD99 molecule (Xg blood group))
- CCNI (cyclin I)
- LOC100272216
- SULF1 (sulfatase 1)
- XIST (X inactive specific transcript)
- CDK19 (cyclin dependent kinase 19)
- GSDMB (gasdermin B)
- ASPN (asporin)
- MUM1
- NELL2 (neural EGFL like 2)
- HSD17B2 (hydroxysteroid 17-beta dehydrogenase 2)
- CPS1 (carbamoyl-phosphate synthase 1)

Down-regulated or lower (107):
- SPINK5 (serine peptidase inhibitor Kazal type 5)
- DDIT4 (DNA damage inducible transcript 4)
- MSMO1 (methylsterol monooxygenase 1)
- CETN2 (centrin 2)
- CHSY1 (chondroitin sulfate synthase 1)
- DLK1 (delta like non-canonical Notch ligand 1)
- CLN5 (CLN5 lysosomal BMP synthase)
- SFRP1 (secreted frizzled related protein 1)
- P4HA1 (prolyl 4-hydroxylase subunit alpha 1)
- NFKBIA (NFKB inhibitor alpha)
- DHRS2 (dehydrogenase/reductase 2)
- EGF (epidermal growth factor)
- ATP5MC1 (ATP synthase membrane subunit c locus 1)
- CYTL1 (cytokine like 1)
- S100A2 (S100 calcium binding protein A2)
- TJP2 (tight junction protein 2)
- INSIG1 (insulin induced gene 1)
- COL9A3 (collagen type IX alpha 3 chain)
- CXCL12 (C-X-C motif chemokine ligand 12)
- P4HA2 (prolyl 4-hydroxylase subunit alpha 2)
- IL6ST (interleukin 6 cytokine family signal transducer)
- GCLM (glutamate-cysteine ligase modifier subunit)
- GALNT2 (polypeptide N-acetylgalactosaminyltransferase 2)
- LDLR (low density lipoprotein receptor)
- ENO1 (enolase 1)
- SLC2A6 (solute carrier family 2 member 6)
- LGMN (legumain)
- UCHL3 (ubiquitin C-terminal hydrolase L3)
- HIGD1A (HIG1 hypoxia inducible domain family member 1A)
- AK4 (adenylate kinase 4)
- LOXL1 (lysyl oxidase like 1)
- SKIC8 (SKI8 subunit of superkiller complex)
- CTSZ (cathepsin Z)
- NOTCH2 (notch receptor 2)
- KCNJ16 (potassium inwardly rectifying channel subfamily J member 16)
- IGFBP3 (insulin like growth factor binding protein 3)
- PGM1 (phosphoglucomutase 1)
- GLIPR1 (GLI pathogenesis related 1)
- ARHGAP29 (Rho GTPase activating protein 29)
- CXCL1 (C-X-C motif chemokine ligand 1)
- FADS2 (fatty acid desaturase 2)
- ANXA7 (annexin A7)
- PLOD2 (procollagen-lysine,2-oxoglutarate 5-dioxygenase 2)
- PACSIN2 (protein kinase C and casein kinase substrate in neurons 2)
- CRISPLD2 (cysteine rich secretory protein LCCL domain containing 2)
- FNDC3B (fibronectin type III domain containing 3B)
- PAX8 (paired box 8)
- ODC1 (ornithine decarboxylase 1)
- WFDC2 (WAP four-disulfide core domain 2)
- SCARB1 (scavenger receptor class B member 1)
- GPC3 (glypican 3)
- PEG3 (paternally expressed 3)
- HK1 (hexokinase 1)
- TBC1D4 (TBC1 domain family member 4)
- PEG10 (paternally expressed 10)
- AKAP12 (A-kinase anchoring protein 12)
- IGFBP4 (insulin like growth factor binding protein 4)
- DLD (dihydrolipoamide dehydrogenase)
- KRT14 (keratin 14)
- GBP1 (guanylate binding protein 1)
- AQP3 (aquaporin 3 (Gill blood group))
- RAB11FIP1 (RAB11 family interacting protein 1)
- KAZN (kazrin, periplakin interacting protein)
- RRS1 (regulator of ribosome synthesis 1)
- LAMC1 (laminin subunit gamma 1)
- MAL (mal, T cell differentiation protein (MAL blood group))
- DHCR7 (7-dehydrocholesterol reductase)
- CYCS (cytochrome c, somatic)
- DHCR24 (24-dehydrocholesterol reductase)
- TM4SF1 (transmembrane 4 L six family member 1)
- QPRT (quinolinate phosphoribosyltransferase)
- CLU (clusterin)
- ABL1 (ABL proto-oncogene 1, non-receptor tyrosine kinase)
- ALDOA (aldolase, fructose-bisphosphate A)
- HSPB8 (heat shock protein family B (small) member 8)
- PGK1 (phosphoglycerate kinase 1)
- KRT23 (keratin 23)
- CNN3 (calponin 3)
- LAPTM4B (lysosomal protein transmembrane 4 beta)
- NEDD9 (neural precursor cell expressed, developmentally down-regulated 9)
- CCL2 (C-C motif chemokine ligand 2)
- PPIC (peptidylprolyl isomerase C)
- CD59 (CD59 molecule (CD59 blood group))
- VCAM1 (vascular cell adhesion molecule 1)
- MLEC (malectin)
- TNFAIP3 (TNF alpha induced protein 3)
- SLC39A14 (solute carrier family 39 member 14)
- CKAP4 (cytoskeleton associated protein 4)
- CHST15 (carbohydrate sulfotransferase 15)
- GSTM3 (glutathione S-transferase mu 3)
- HMGCS1 (3-hydroxy-3-methylglutaryl-CoA synthase 1)
- PKM (pyruvate kinase M1/2)
- SLC26A2 (solute carrier family 26 member 2)
- ADD3 (adducin 3)
- TBX3 (T-box transcription factor 3)
- PDZK1 (PDZ domain containing 1)
- TNC (tenascin C)
- NPR3 (natriuretic peptide receptor 3)
- RSU1 (Ras suppressor protein 1)
- CXCL8 (C-X-C motif chemokine ligand 8)
- TAGLN2 (transgelin 2)
- TOX3 (TOX high mobility group box family member 3)
- IDI1 (isopentenyl-diphosphate delta isomerase 1)
- LGALS3BP (galectin 3 binding protein)
- SSR1 (signal sequence receptor subunit 1)
- BNIP3 (BCL2 interacting protein 3)
- FOSL2 (FOS like 2, AP-1 transcription factor subunit)
